# sulindac sulfide

Organism: Homo sapiens
Source: DSigDB
Evidence: expression signature from Connectivity Map microarrays

Up in MCF7 cells (2):
- CYP1B1 (cytochrome P450 family 1 subfamily B member 1)
- CYP1A1 (cytochrome P450 family 1 subfamily A member 1)
